IQCC
Homo sapiens, CM4AI KOLF21J CRISPRi Gene Perturbation Atlas, Harmonizome

Up-regulated genes (239):
ABCC9, ABHD15, ACKR5, ACTA2, ACTL10, ADGRE3, ADIG, ADRA1B, AGPAT4, AKTIP, AMBP, AMOT, ANKRD34A, ANKRD55, APOBEC1, APOH, ARHGEF15, ASB12, ATP13A5, BRWD1, C12orf42, C16orf78, CALB2, CAPS, CCDC185,
CCDC194, CCDC61, CD27, CD6, CDC42BPA, CEBPE, CEP192, CFAP184, CFAP74, CFHR4, CHD5, CHRM4, CHST5, CLDN18, CLRN2, CNTNAP3C, COG6, COLEC10, CPB1, CPHXL, CPLANE2, CRYAA, CTAGE4, CTSF, CXCL16,
CYP2C19, DDX53, DENND11, DLEC1, DRAM2, DRD2, DRD5, DYNLRB2, ELAVL4, ELOA2, ENDOU, ENTPD8, EPHB3, EZHIP, FAM131C, FAM240A, FAS, FBL, FGF7, FGG, FGR, FNDC8, FOXA1, FOXN4, FOXP2,
FSTL4, FUT6, FZD1, GARRE1, GATA3, GJB3, GJD2, GLYAT, GOLGA6D, GOLGA7B, GOLGA8M, GPD1, GPRC5D, GSC, GSC2, GTPBP8, GUCY2D, GUCY2F, H3C3, HBG2, HERC2, HERC6, HKDC1, HLA-A, HTR3C,
HTRA4, IFI35, IFITM10, IL1R1, IL2RA, IRAK3, ITGB2, ITGB7, ITIH1, KCNJ15, KCNK1, KCTD6, KLHL1, KLHL9, KLK10, KRT7, KY, L1CAM, LITAFD, LMF1, LRRC74B, LRRCC1, LRRD1, LSMEM1, LTBP2,
MAGEA8, MAP3K7CL, MEIS1, MFAP5, MPP7, MRPL49, MSX2, MUCL3, MUTYH, MYO16, MYO5A, MYO7A, NAT10, NFILZ, NME8, NMUR1, NPIPB8, NR0B1, NRDE2, NUBP1, NUTM2A, OIT3, OLA1, OR13A1, OR1B1,
OR2AG1, OR4D9, OR51I2, PAGE2, PBOV1, PCDH19, PCDHA6, PCDHGB2, PCDHGB4, PDE7B, PDZK1, PECAM1, PGBD1, PI4K2A, PLA1A, PLGLB2, PLN, POU4F1, PRDM13, PROZ, PRR29, PRR5, RAB11FIP3, RAPSN, RASL11A,
RBPJ, RIIAD1, RING1, RLBP1, RNF222, RSPH10B, RWDD2A, SACK1A, SCEL, SELPLG, SEPTIN4, SERGEF, SERPINA6, SFTA2, SFTPD, SH2D4B, SH3TC2, SHOX2, SIGLEC1, SIRAL1, SLC28A3, SLC29A2, SLC36A2, SNAPC1, SPINK13,
SPINK9, SPMIP9, ST18, SVEP1, SYCP2, TAS2R39, TAS2R46, TBC1D3I, TBC1D3L, TBX20, TCF23, TEKT2, TF, TGFB3, TGM7, TMEM176A, TMEM259, TMEM276-ZFTRAF1, TMEM72, TMPRSS7, TOR4A, TPPP3, TPSB2, TRPM8, TRPV3,
TSGA13, TSPAN32, TUBB8, UHRF2, UNC93A, UPB1, USP12, UTP11, UTS2B, VAX2, VTN, VWA7, ZC3HAV1L, ZGLP1
